# BRD-K67808578_1391-0741_PC3_24.0_h_10.0_um

Organism: Homo sapiens
Source: Harmonizome dataset LINCS L1000 CMAP Signatures of Differentially Expressed Genes for Small Molecules
Set type: small molecule perturbation
Association: gene-small molecule associations by differential expression of gene following small molecule perturbation
Measurement: gene expression by L1000 assay

Increased expression (43):
VEGFA IL1R1 CDK5RAP3 TNFSF10 NDRG1 SULT1A1 1060P11.3 TIPARP LGALS2 MYRF SELENBP1 H3C10 SLC2A10 RTN2 TST VPS28 RCBTB2 FCGBP CEACAM6 DDIT4 AZGP1 TYMP BEX4 BPHL HOXA10
GLUL EFNA1 H2AC6 H2BC5 ANXA4 PHGDH IVNS1ABP H1-2 SLC1A1 PPBP STXBP2 ABCC3 ACKR3 GSDMB PLXNB2 PTGS2 TNNT1 MXI1

Decreased expression (46):
- ADRB2 (adrenoceptor beta 2)
- ANP32E (acidic nuclear phosphoprotein 32 family member E)
- AXL (AXL receptor tyrosine kinase)
- CAV2 (caveolin 2)
- CCNA2 (cyclin A2)
- CDC25A (cell division cycle 25A)
- CDKN3 (cyclin dependent kinase inhibitor 3)
- CENPU (centromere protein U)
- CSRP2 (cysteine and glycine rich protein 2)
- CXCL12 (C-X-C motif chemokine ligand 12)
- DKK1 (dickkopf Wnt signaling pathway inhibitor 1)
- DLC1 (DLC1 Rho GTPase activating protein)
- DNAJB1 (DnaJ heat shock protein family (Hsp40) member B1)
- DUSP14 (dual specificity phosphatase 14)
- EIF1AY (eukaryotic translation initiation factor 1A Y-linked)
- EPB41L2 (erythrocyte membrane protein band 4.1 like 2)
- FHL2 (four and a half LIM domains 2)
- FOSL1 (FOS like 1, AP-1 transcription factor subunit)
- GGH (gamma-glutamyl hydrolase)
- GNAS (GNAS complex locus)
- HMGCS1 (3-hydroxy-3-methylglutaryl-CoA synthase 1)
- IGFBP3 (insulin like growth factor binding protein 3)
- JPT1 (Jupiter microtubule associated homolog 1)
- KDM5D (lysine demethylase 5D)
- KIF20A (kinesin family member 20A)
- KRT14 (keratin 14)
- KRT5 (keratin 5)
- KRT6B (keratin 6B)
- LAMC1 (laminin subunit gamma 1)
- LIPA (lipase A, lysosomal acid type)
- MAP2K3 (mitogen-activated protein kinase kinase 3)
- NAV3 (neuron navigator 3)
- NR1D2 (nuclear receptor subfamily 1 group D member 2)
- OXTR (oxytocin receptor)
- PBK (PDZ binding kinase)
- PLAGL1 (PLAG1 like zinc finger 1)
- S100A2 (S100 calcium binding protein A2)
- SERPINE2 (serpin family E member 2)
- SGCB (sarcoglycan beta)
- SLIT2 (slit guidance ligand 2)
- SRPX (sushi repeat containing protein X-linked)
- STMN1 (stathmin 1)
- TGFBR2 (transforming growth factor beta receptor 2)
- TGFBR3 (transforming growth factor beta receptor 3)
- TOP2A (DNA topoisomerase II alpha)
- UAP1 (UDP-N-acetylglucosamine pyrophosphorylase 1)
